Organism: Homo sapiens
Source: Enrichr library LINCS L1000 Chem Pert
Set type: genes differentially expressed after treatment with a drug or compound
Resource: https://clue.io/

Up-regulated or higher (123):
- AAMDC (adipogenesis associated Mth938 domain containing)
- ABAT (4-aminobutyrate aminotransferase)
- ACBD3 (acyl-CoA binding domain containing 3)
- ACKR3 (atypical chemokine receptor 3)
- ADD3 (adducin 3)
- AKR1C3 (aldo-keto reductase family 1 member C3)
- ANPEP (alanyl aminopeptidase, membrane)
- AOC1 (amine oxidase copper containing 1)
- BASP1 (brain abundant membrane attached signal protein 1)
- BEX1 (brain expressed X-linked 1)
- BNIP3L (BCL2 interacting protein 3 like)
- BST2 (bone marrow stromal cell antigen 2)
- CALCOCO1 (calcium binding and coiled-coil domain 1)
- CALML4 (calmodulin like 4)
- CAPG (capping actin protein, gelsolin like)
- CASP7 (caspase 7)
- CCNG2 (cyclin G2)
- CD24 (CD24 molecule)
- CDH17 (cadherin 17)
- CDKN2C (cyclin dependent kinase inhibitor 2C)
- CEBPA (CCAAT enhancer binding protein alpha)
- CFB (complement factor B)
- CLCA1 (chloride channel accessory 1)
- CLPX (caseinolytic mitochondrial matrix peptidase chaperone subunit X)
- CREBL2 (cAMP responsive element binding protein like 2)
- CTSA (cathepsin A)
- DDAH2 (DDAH family member 2, ADMA-independent)
- DDX17 (DEAD-box helicase 17)
- DDX60 (DExD/H-box helicase 60)
- DIAPH2 (diaphanous related formin 2)
- DNAJB2 (DnaJ heat shock protein family (Hsp40) member B2)
- EFNA1 (ephrin A1)
- ENPP1 (ectonucleotide pyrophosphatase/phosphodiesterase 1)
- ERBB2 (erb-b2 receptor tyrosine kinase 2)
- ERBB3 (erb-b2 receptor tyrosine kinase 3)
- F13A1 (coagulation factor XIII A chain)
- FCGBP (Fc gamma binding protein)
- FOXO3 (forkhead box O3)
- FOXO4 (forkhead box O4)
- GPR137B (G protein-coupled receptor 137B)
- GRN (granulin precursor)
- GSN (gelsolin)
- HBP1 (HMG-box transcription factor 1)
- HCP5 (HLA complex P5)
- HERC6 (HECT and RLD domain containing E3 ubiquitin protein ligase family member 6)
- HLA-E (major histocompatibility complex, class I, E)
- HLA-F (major histocompatibility complex, class I, F)
- HMOX1 (heme oxygenase 1)
- IDH3G (isocitrate dehydrogenase (NAD(+)) 3 non-catalytic subunit gamma)
- IFI44 (interferon induced protein 44)
- IFI44L (interferon induced protein 44 like)
- IFI6 (interferon alpha inducible protein 6)
- IFIT1 (interferon induced protein with tetratricopeptide repeats 1)
- IFIT3 (interferon induced protein with tetratricopeptide repeats 3)
- IGBP1 (immunoglobulin binding protein 1)
- IRF9 (interferon regulatory factor 9)
- ISG15 (ISG15 ubiquitin like modifier)
- IVNS1ABP (influenza virus NS1A binding protein)
- KRT20 (keratin 20)
- LAMP2 (lysosome associated membrane protein 2)
- LCN2 (lipocalin 2)
- LXN (latexin)
- MAF (MAF bZIP transcription factor)
- MAGED2 (MAGE family member D2)
- MAOA (monoamine oxidase A)
- MAPKAPK5 (MAPK activated protein kinase 5)
- MGST3 (microsomal glutathione S-transferase 3)
- MT1M (metallothionein 1M)
- MVP (major vault protein)
- MX1 (MX dynamin like GTPase 1)
- MX2 (MX dynamin like GTPase 2)
- MXI1 (MAX interactor 1, dimerization protein)
- NAV2 (neuron navigator 2)
- NDRG1 (N-myc downstream regulated 1)
- NEU1 (neuraminidase 1)
- NIPSNAP1 (nipsnap homolog 1)
- NUPR1 (nuclear protein 1, transcriptional regulator)
- OAS1 (2'-5'-oligoadenylate synthetase 1)
- PAK1 (p21 (RAC1) activated kinase 1)
- PBLD (phenazine biosynthesis like protein domain containing)
- PBXIP1 (PBX homeobox interacting protein 1)
- PDCD4 (programmed cell death 4)
- PDZK1IP1 (PDZK1 interacting protein 1)
- PHACTR2 (phosphatase and actin regulator 2)
- PIK3C2B (phosphatidylinositol-4-phosphate 3-kinase catalytic subunit type 2 beta)
- PSMB8 (proteasome 20S subunit beta 8)
- QPRT (quinolinate phosphoribosyltransferase)
- RETREG1 (reticulophagy regulator 1)
- RIGI (RNA sensor RIG-I)
- RNASE1 (ribonuclease A family member 1, pancreatic)
- RSAD2 (radical S-adenosyl methionine domain containing 2)
- RTP4 (receptor transporter protein 4)
- SCAND1 (SCAN domain containing 1)
- SELENBP1 (selenium binding protein 1)
- SELENOP (selenoprotein P)
- SEMA6A (semaphorin 6A)
- SGK1 (serum/glucocorticoid regulated kinase 1)
- SLC26A2 (solute carrier family 26 member 2)
- SLC2A10 (solute carrier family 2 member 10)
- SLC2A3 (solute carrier family 2 member 3)
- SLC4A4 (solute carrier family 4 member 4)
- SMPDL3A (sphingomyelin phosphodiesterase acid like 3A)
- SOX4 (SRY-box transcription factor 4)
- SPATA20 (spermatogenesis associated 20)
- SPINK1 (serine peptidase inhibitor Kazal type 1)
- SRRM2 (serine/arginine repetitive matrix 2)
- SULT1A1 (sulfotransferase family 1A member 1)
- SULT1C2 (sulfotransferase family 1C member 2)
- TMEM59 (transmembrane protein 59)
- TMSB15A (thymosin beta 15A)
- TNFSF10 (TNF superfamily member 10)
- TOX3 (TOX high mobility group box family member 3)
- TPP1 (tripeptidyl peptidase 1)
- TST (thiosulfate sulfurtransferase)
- TUBA1A (tubulin alpha 1a)
- UCP2 (uncoupling protein 2)
- VAT1 (vesicle amine transport 1)
- VNN1 (vanin 1)
- WDTC1 (WD and tetratricopeptide repeats 1)
- WFDC2 (WAP four-disulfide core domain 2)
- WIPI1 (WD repeat domain, phosphoinositide interacting 1)
- YPEL5 (yippee like 5)
- ZC3H12A (zinc finger CCCH-type containing 12A)

Down-regulated or lower (81):
- CDC20 (cell division cycle 20)
- TRIP13 (thyroid hormone receptor interactor 13)
- CCNA2 (cyclin A2)
- LIMCH1 (LIM and calponin homology domains 1)
- EREG (epiregulin)
- EFEMP1 (EGF-like fibulin extracellular matrix protein 1)
- ADORA2B (adenosine A2b receptor)
- PPAT (phosphoribosyl pyrophosphate amidotransferase)
- PHLDA2 (pleckstrin homology like domain family A member 2)
- PAICS (phosphoribosylaminoimidazole carboxylase and phosphoribosylaminoimidazolesuccinocarboxamide synthase)
- YKT6 (YKT6 vesicular SNARE protein)
- FABP5 (fatty acid binding protein 5)
- DDX10 (DEAD-box helicase 10)
- HSPD1 (heat shock protein family D (Hsp60) member 1)
- PHLDA1 (pleckstrin homology like domain family A member 1)
- MCM6 (minichromosome maintenance complex component 6)
- C1QBP (complement C1q binding protein)
- PLK1 (polo like kinase 1)
- HMGCS1 (3-hydroxy-3-methylglutaryl-CoA synthase 1)
- POLE2 (DNA polymerase epsilon 2, accessory subunit)
- FKBP11 (FKBP prolyl isomerase 11)
- HPRT1 (hypoxanthine phosphoribosyltransferase 1)
- DPH2 (diphthamide biosynthesis 2)
- SRM (spermidine synthase)
- SCGB2A2 (secretoglobin family 2A member 2)
- MYC (MYC proto-oncogene, bHLH transcription factor)
- DKK1 (dickkopf Wnt signaling pathway inhibitor 1)
- RAB5C (RAB5C, member RAS oncogene family)
- SERPINE2 (serpin family E member 2)
- IER3 (immediate early response 3)
- EIF1AX (eukaryotic translation initiation factor 1A X-linked)
- GPX7 (glutathione peroxidase 7)
- MRPL3 (mitochondrial ribosomal protein L3)
- NPM3 (nucleophosmin/nucleoplasmin 3)
- NOP56 (NOP56 ribonucleoprotein)
- RAN (RAN, member RAS oncogene family)
- SLIRP (SRA stem-loop interacting RNA binding protein)
- PUM3 (pumilio RNA binding family member 3)
- SLC7A5 (solute carrier family 7 member 5)
- ODC1 (ornithine decarboxylase 1)
- PSIP1 (PC4 and SRSF1 interacting protein 1)
- RRS1 (regulator of ribosome synthesis 1)
- ECM1 (extracellular matrix protein 1)
- MCM4 (minichromosome maintenance complex component 4)
- UBE2S (ubiquitin conjugating enzyme E2 S)
- ALDH1A3 (aldehyde dehydrogenase 1 family member A3)
- CTNNAL1 (catenin alpha like 1)
- IRF8 (interferon regulatory factor 8)
- PRPF4 (pre-mRNA splicing tri-snRNP complex factor PRPF4)
- AREG (amphiregulin)
- SLC5A6 (solute carrier family 5 member 6)
- HSP90AA1 (heat shock protein 90 alpha family class A member 1)
- NLE1 (notchless homolog 1)
- DDX21 (DExD-box helicase 21)
- RIOX2 (ribosomal oxygenase 2)
- RFC2 (replication factor C subunit 2)
- CD320 (CD320 molecule)
- HSPA8 (heat shock protein family A (Hsp70) member 8)
- AUTS2 (activator of transcription and developmental regulator AUTS2)
- FOSL1 (FOS like 1, AP-1 transcription factor subunit)
- POSTN (periostin)
- AQP3 (aquaporin 3 (Gill blood group))
- GRWD1 (glutamate rich WD repeat containing 1)
- PRMT1 (protein arginine methyltransferase 1)
- ABCE1 (ATP binding cassette subfamily E member 1)
- NME1 (NME/NM23 nucleoside diphosphate kinase 1)
- IL13RA2 (interleukin 13 receptor subunit alpha 2)
- TNC (tenascin C)
- NOLC1 (nucleolar and coiled-body phosphoprotein 1)
- GAL (galanin and GMAP prepropeptide)
- NOP16 (NOP16 nucleolar protein)
- CPE (carboxypeptidase E)
- GATA3 (GATA binding protein 3)
- LTF (lactotransferrin)
- PAX5 (paired box 5)
- ELOVL6 (ELOVL fatty acid elongase 6)
- POLR1G (RNA polymerase I subunit G)
- MCM10 (minichromosome maintenance 10 replication initiation factor)
- FGFBP1 (fibroblast growth factor binding protein 1)
- BOP1 (BOP1 ribosomal biogenesis factor)
- DUSP6 (dual specificity phosphatase 6)

Set: LJP009 HT29 24H-dabrafenib-0.37
